CRCGN015_MCF10A.WT.HP_24H:C24
Homo sapiens, Harmonizome dataset Carcinogenome Chemical Perturbation Carcinogenicity Signatures

vorinostat 1.11 um perturbation at 24 h in MCF10A.WT.HP (Carcinogenome)

Set type: small molecule perturbation
Association: gene-small molecule perturbation associations by differential expression of gene following small molecule perturbation
Measurement: gene expression by L1000 assay

Increased expression (1000):
POLD4, GNAI2, S100A4, UBE2L6, PRAF2, PRCP, VAT1, METRN, E2F2, AGR2, WFS1, GRN, TMEM50A, STUB1, STXBP1, PLA2G15, FYN, ST3GAL5, DRAP1, PRSS23, FOXO4, DNAJB2, ADRB2, MLLT11, PSME1,
P4HA2, FGFR4, PTPN1, NUCB2, ANO10, SFXN3, HMOX1, SLC2A6, TWF2, ADGRE5, CEMIP2, GHR, SGCE, PLCB3, NIT1, RABAC1, WDTC1, PIK3C2B, DYNLT3, ABHD6, DNAJB1, CBR1, BNIP3L, MAPKAPK2, APBB1,
SKIC2, SERTAD3, MINDY1, DOCK1, CREG1, WBP1L, MAN2B1, MVP, COL21A1, GLRX, PPP4C, BCORL1, MOSPD3, LGMN, HDAC5, CDR2L, GAA, FAT1, CALCOCO1, NME7, DYRK3, FAH, SMIM29, FHL2, FAM114A1,
HSD17B10, RAP2A, KRT3, ASAP3, DHRS1, EPN2, STX5, HCFC1R1, CDK19, SIPA1, MYLK, TM7SF2, CDKN1C, IRS1, ABLIM3, ZMIZ1, PPP2R5B, FCHO1, TMPRSS15, MAP1LC3C, SYT17, ZC4H2, SPSB1, RNF11, SEMA3B,
RNF167, GSTA3, IGF2R, MUC13, REPS2, ATOSB, CSRP1, IGBP1, TUBB2B, TNFRSF1A, KIAA0040, UBTD1, GABARAPL2, ULK1, ZCCHC24, PIEZO2, LSR, EIF3L, GOLGB1, CTSF, ATG2A, TM4SF20, INTS3, PEG10, GRINA,
NIPSNAP1, FAM131A, SPATA2L, FOXO3, MSI1, DENND2D, BACE2, RAB8B, MYC, KIF3C, ROM1, SLC9A5, WIPI1, ATP1B1, RTN3, DDR1, HECTD3, CALCOCO2, PHF21A, GTF3C1, OCEL1, CADM1, RNF103, MACF1, CAMLG,
FAXDC2, NECTIN2, GNA12, TMEM59, DUSP4, DNALI1, TRIM62, TCEA2, MMAB, ARL3, UBXN1, G6PC2, SH3GLB2, CHIC2, TANC2, GPR137B, PINK1, CLDND1, DSTN, AAMDC, HIF1A, OXSR1, MARK4, GSTA1, CDIPT,
SVEP1, ABCG1, EYA1, SLC35A1, OTUB2, TMEM40, PDCD4, KIF3B, FIG4, NKAIN1, PLA1A, PIK3R3, NISCH, BAD, P3H1, LRP10, MMD, DOK7, PLPPR2, TBX21, DUSP14, GRM3, MYH9, DNAJC4, CAPZB,
IGF1R, BLVRA, TOX3, SORBS1, TMEM132A, PRKAA2, TMEM184B, CHD4, RASSF2, PORCN, EML3, IL1R1, SH3BP5, PRKCD, TRAK2, AGBL5, WLS, TSNAXIP1, TGFBR2, SYNGR3, TFF2, DECR1, ADRA2B, AKR1A1, WDR44,
TXNRD1, RHOC, RAB26, CRX, PDZD7, WASHC5, MALT1, CLSTN3, TLE6, FLRT1, SPANXB1, DBN1, PTBP2, TCIM, SMPDL3A, KDM6B, FOSL2, SDK2, CCDC6, ENAH, KIAA0930, CHST15, KCTD17, SETBP1, RAB4B,
CBX4, NDRG1, ITGAV, RASL11B, PROS1, CDA, BSDC1, DLGAP4, PBXIP1, ID2, SFTPA2, PRAMEF12, GPC3, RAP1A, APOA4, LPCAT1, BMPR2, SDF2, SH3BP4, HUNK, LCMT1, F2RL1, PSMD2, TESK2, NEDD9,
RAB31, ZNF768, ALDOC, CYB5R3, ABHD8, HS2ST1, GNB5, ZW10, WNT16, MINPP1, CHRNG, CALCA, SARAF, CTSA, SLC19A3, CAMK2N1, UBE2W, ATP6V0D1, HSPB8, SIK2, SPAG16, TBC1D16, CREB5, SHROOM2, LRRC42,
SULT1C4, KLHL4, CEMP1, NRCAM, NPC1, TCTN1, CD2BP2, ALPG, BBS9, OSBPL2, CNPY4, IL1RAPL1, SIN3B, LPCAT3, HADHA, ZNF821, VPS13B, SOX3, MYBPC3, OBP2A, SH3BGRL3, SHARPIN, EFNB1, SEMA3C, TTBK2,
ZBTB22, CAP1, STN1, ASIC4, TPPP3, CLTB, KATNIP, SLC50A1, MELTF, EPHB2, KLHL9, SALL2, CCNJL, WHRN, ETNK2, PLXNB3, AREG, PTP4A3, EHD1, ABCA7, IL11, HRH2, ZER1, MMP24OS, MAPRE3,
RING1, GABARAPL1, GRM6, GNG11, MMP17, GIPC1, STX7, PRAMEF10, APPL2, PFKFB4, RHOB, NDRG4, NGB, CLDN5, PALLD, ANXA9, NAV2, SYT13, BCL2L1, GULP1, BPHL, TOB2, PRDM12, MFSD1, TTLL1,
GPR39, CST2, TPST2, GBX1, TNFAIP1, KANK3, MAPK3, MMP25, CCDC186, RPS6KB2, ARID5B, MAP1LC3B, SYP, SERPINE1, BBS1, ADAMTS9, MAF, ZNF324, KCND1, SNCG, OSBPL10, ORAI3, TMEM115, PIGT, IQSEC2,
UBQLN2, LCN1, MFGE8, GZMM, TMEM53, CYFIP2, ETFB, YPEL5, ATP6AP2, PMM1, NBEAL2, GDPD5, ZDHHC3, AMPD2, PACS1, MMP27, ABHD4, RGL2, GRB10, ARAP1, HMG20B, P2RX3, ARHGAP29, DKK3, TNK2,
ST3GAL2, TRIM23, TMCC2, LTA4H, DNAI1, NOPCHAP1, DYRK1B, LTBP4, AFF3, TEX13B, DNAL4, HAND2, AKTIP, GDI1, RBP3, CLDN18, GIPR, USP9X, KLHL24, RTL8C, TAC3, AGGF1, ZNG1A, DLX4, ATP1A4,
FUT5, MXD4, CD8B, SSTR5, KRT2, AVPR2, INO80B, KCNK7, PDGFD, FMNL3, GHRH, SLC1A1, PRKACG, ADAM15, CLBA1, TUFT1, PDLIM1, FFAR1, SYT12, PALM2AKAP2, GDAP2, C4BPA, HSF2BP, MSX2, HEBP1,
ADAMTS13, DALRD3, PITPNM1, CA6, VPS35, KLK14, EFNA3, MRTFA, FKBP8, ARFGAP3, CLDN9, CALHM2, PCDHGA1, PTGFR, STUM, PHKB, CST4, TIPARP, RAB11FIP1, BEST1, CD55, JUND, AGER, TNRC6B, RAI2,
EFHC1, GNAZ, CCL20, H2AP, MYCBP2, CD101, RGS14, FAM117A, CSF3, RUNX1, SPAG4, EHD2, NDST1, PLD2, TCFL5, MYL10, NXPH4, ACTL7B, SULT1A2, BCAS4, PRRG1, CDPF1, PCDHA9, MYH13, MLPH,
PCYT1B, GADD45G, TBX2, ELOVL5, KCNIP2, TSPAN15, CD160, LOC124906280, POMGNT1, CYP2W1, SERPINB6, NFKBIL1, OR10H1, TSR3, ADA, YIPF3, IQCC, PSPN, WIPI2, USP27X, LMX1B, CNTN2, POFUT2, NR5A1, TRAFD1,
RAP1GAP, TOM1L2, SNAI1, ARFIP2, HTR7, ADARB2, N4BP3, GRAMD4, HIVEP3, SNX24, MAP1B, ARMCX4, BEAN1, PAOX, SPANXA1, FAM90A1, FOXJ3, SDC3, TMPRSS5, OR1A1, ZNF277, CFAP69, MAPK8IP1, PSG11, NRDC,
BBOF1, SEMA6C, AMOTL2, MAPK4, GJA8, ABCB6, ITGB5, CTNNBIP1, PGPEP1, ITFG1, RBBP9, RAB6B, SLC9A1, IL25, IFT54, TFPI, SIRT2, ELOB, RTN2, TFE3, FOSB, IAPP, TBC1D22A, RRAGC, DNM1,
LILRA3, ARHGEF17, RNF24, KLF12, CEBPA, DKKL1, ERI3, CLTC, SPINK2, INSIG2, USP5, CCDC71, PID1, IFT140, HEXB, DNAH3, FAM110A, ATP8B2, WWC1, HOMER2, CRLF1, MAGEH1, VKORC1, TNFRSF10D, LOXL1,
SH3GL3, PCDH1, PIK3C3, OR2F1, ARPIN-AP3S2, CLEC16A, INS, KRT32, CRYZ, GAL3ST1, RARA, PLEKHS1, ADGRG1, IZUMO4, PLA2G2A, TNFSF8, NBPF19, NEK11, MARCHF2, ZMAT5, HS1BP3, SPSB3, SBDS, PKDREJ, SPINK1,
NR0B2, IL12RB1, TRIB1, E2F5, DENND2A, AGO1, NR4A3, HRH3, AKR1C3, PTK2B, CSTPP1, EGR3, ASMTL, ZNF536, DNASE2, ELL3, ATP7A, SLC6A11, DYNC2I1, ARSF, FBXO42, SHC1, PCGF2, RRAS, VPS37B,
MBNL2, NECAB2, CHRNA10, EBLN2, ATP7B, NEDD4L, NELFE, TIMP2, ATP1B3, OLFML2A, ARHGAP28, SLC67A1, RASAL1, IFI6, LY6G6C, TNFRSF21, SLC12A4, BRINP1, HSFX2, KDM6A, EFNA1, LARP6, HIP1R, GPATCH2L, HIPK1,
CCL27, KISS1, CDON, LMTK1, HIF1AN, OSBP2, ALX3, SCAND1, TBPL1, CSNK1E, SOX4, HCN2, ARHGAP17, GNAI3, THRB, BCKDK, GDE1, VAV3, CRIP2, UBE2V1, GALR1, SSTR3, PLA2G2F, ITPKC, KRT31,
MAFK, NECAP2, LITAF, GM2A, APOD, NECAB3, CITED2, FGFR1, UCN, PYGO1, CHST12, CHRNA9, PAGE1, KLK1, TGFBI, MMP23B, ZNF586, SUGP1, ZSWIM8, MAG, ST6GALNAC4, POMT2, TRPC1, SLC25A44, DMTF1,
TNXB, GNGT2, EDIL3, KCNA3, NRIP1, MUL1, NPDC1, PRR14, NDUFAF5, EXTL2, CPT2, ZNRF4, EIF2D, JAG1, FGL1, DCTN1, FAM131B, HSPB1, LAMP2, ZFAND3, WWC3, OSBPL9, SPAG8, RNLS, CHSY1,
DMPK, LSP1, DHX32, FABP3, PFKFB3, APOL2, PLEKHB1, NCDN, ALPP, GRK5, CDK5, AGO4, GPR162, RUSC2, FNBP1L, SBF1, APOB, STC1, CSF1R, TES, KHDRBS2, OBP2B, DENND5B, YIPF1, MEGF8,
ZBTB7B, DGKA, DMBT1, KIAA1614, COX7A2L, GPR17, AKR1C1, ZBP1, AOX1, LIG4, VNN1, ZNF155, TINF2, ADAMTS8, WHR1, TEAD3, IGF2BP2, OR12D3, SLC12A2, ERCC1, TAS2R1, PRSS2, IL1B, TEC, SPON2,
NYNRIN, CCNG2, HOXB1, LRRFIP1, ARHGEF3, DHX40, AIPL1, DNAJA2, KRT8, PCBP3, RTF2, AP3S1, PBX1, PRAMEF13, KIF5C, BCL6, SEMA3F, JARID2, ZFHX3, ABCD3, KCNA5, MKNK1, PAMR1, PHLDB1, ASCC1,
VPS9D1, KCTD5, LCK, DFFA, ZNRD2, ERBB2, KPLCE, CELA2A, NECTIN3, SLC5A1, PCDHA2, SEMA3G, NLGN4X, CARD10, MFAP2, DELE1, SCNN1A, SEPHS2, CLSTN2, IFT81, LIN7A, CRK, BTG1, SLITRK2, RAB7A,
VDR, FAM110D, KCNK10, PLCB1, TP53TG5, CYP11B2, IFT70A, CCN5, PACS2, UBR4, GFOD1, ACBD4, SMAD3, RETREG1, PACC1, STBD1, RALA, CD47, CD244, KRT1, CACNB3, TMEM127, LGALS3BP, PMP22, MAPKAPK3,
STX1A, SYN3, ARF3, MYRF, PRDX1, PLAC1, REG1A, MCF2L, UGGT2, ZC2HC1C, CANT1, PLA2G2E, KLRF1, ELOVL4, RETREG2, IDS, RHBDF1, GSTM3, LGALS4, TUT1, TRIM2, DPYSL2, LMF1, ULBP2, PPP6R1,
GCNT4, UBE2H, ELAVL3, ODAD2, CDC14A, PXDC1, EMP2, PRSS3, KCNA10, DNAJA4, CD22, HEG1, GUCY1A2, ABCB9, GNL1, PSKH1, FBXO2, RFX3, SLC6A7, NR4A1, CYP19A1, PDGFRB, SARM1, FKBP1B, WDR47,
CHRNA4, SLC1A7, PPP1CC, CEBPE, TMUB2, SPATA7, DBNDD1, NOCT, KDM5B, NRIP2, NPC1L1, GRIK4, FBXW10B, JUN, SH2D3C, CHMP1B, MAST3, PCDHA10, P3H3, IL3RA, C1QL1, STX10, MYO16, DIXDC1, B9D1,
LPIN2, TRIM49D2, CUTA, ABCC8, GNG3, PPIL6, GCNT1, PPP2R2D, DNAJC6, PLEKHF1, AMN, FUT8, ERG, LTB, UBL3, GPR37L1, EGLN3, TUSC2, ZNF79, PCDH12, ARHGEF40, GZMK, MICU1, MEF2D, ZNF606

Decreased expression (894):
KIF14, CDC45, UBE2C, CCNB2, ADI1, CDK1, CCNA2, KIF20A, KIF4A, PCNA, HJURP, PLK1, ASPM, CDC20, TTK, TUBB6, ATF5, SUV39H1, MAD2L1, POLE2, DCK, PRC1, NUP85, NCAPH, SPAG7,
HMMR, CENPA, TOP2A, PCBD1, PSRC1, FOXM1, BIRC5, DERA, CDCA8, CEP55, SLC5A6, PSMG1, PBK, EXO1, KIF23, MSRA, CCNB1, DLGAP5, KIF15, NCAPG2, TROAP, FANCI, PARP2, BORA, RACGAP1,
AURKA, KEAP1, CDC6, CENPE, KIF11, PCCB, YKT6, MELK, MCM10, ZWINT, NUSAP1, NEK2, MCM3, CKS1B, DEPDC1, CDCA3, DBF4, C1QBP, ITGAE, NLRP4, TPX2, DONSON, NEIL3, SPC25, OIP5,
ERCC6L, KIF18B, LMNB1, TRIP13, LBR, MCM5, CD320, MKI67, SHCBP1, SPAG5, BRIX1, FBXO5, EXOSC8, NDC80, KIF18A, TK1, RAD51AP1, MYBL2, PLEKHJ1, EZH2, BLM, GINS1, TIPIN, FABP5, CDKN3,
HMGB2, TACC3, PPIE, DNAJC9, POLA2, RFC3, BRCA1, ECT2, F8A2, VBP1, DNAJC2, DTL, CCNF, FEN1, FXN, TMPO, DNMT1, ASF1B, CENPN, CCDC59, GINS2, CHAF1B, MRPS2, AURKB, STMN1,
NUDT15, HMGB1, MAK16, RPIA, SKA1, ASCC3, MCM7, MRPS7, GINS3, STIL, CENPU, UBR7, PAXIP1, TRMT5, ACOT2, DNA2, SMC4, ORC6, NUP54, PUF60, CHEK1, GTSE1, CDT1, RRM2, PLK4,
SNUPN, NAT10, CBR3, MCM6, SPDL1, TCERG1, AUNIP, LSM6, PIMREG, DTYMK, AIMP1, EXOSC9, DKC1, EIF5, NSD2, AGMAT, NOL8, VRK1, HERC6, C2CD5, WDR43, DNM1L, DSN1, SNRPA1, ANAPC10,
TIMELESS, CDC25A, ATAD2, HMGN2, HSPD1, RFC2, RYR1, ACOD1, CENPI, KANSL2, MRPL58, BCL7B, ERAP2, HAT1, MCM4, FIRRM, TDP1, NCAPG, EMC6, POLK, RFWD3, MRPL15, RFC4, THUMPD2, USP1,
CKAP2, LRIG1, TMEM267, UCHL5, CKS2, YEATS4, GEMIN4, NMI, CLN6, NEMP1, ANP32E, MRPL35, LSM3, MCM9, DHFR, GLOD4, CASC3, E2F8, LARP7, WDHD1, DDB2, H2AX, CENPM, COIL, TP53,
CHEK2, MRPL39, PHF2, PMS1, PTTG1, NOL11, NUP155, HACD3, YARS2, MTX2, HOXA10, USP39, PDSS1, DDX10, RPL39L, RRM1, TBCE, NDUFAF4, LSM5, LYRM2, POLE3, SPRR3, HMGCS1, BUB1, HAUS7,
TUBGCP4, GARRE1, H2AZ1, PRPF8, MIS18A, PRPF4, ZC3H4, UPF3B, ELAC2, IMP4, KRT5, TIMCC, SMNDC1, MCRS1, NUP205, NOP16, CYCS, SPOUT1, CENPC, GAR1, ST20-MTHFS, CENPF, MEPCE, LAGE3, RAB33B,
IRAK1, KIFC1, COQ3, PSMC3IP, TCOF1, ZWILCH, FAIM, FASN, PARPBP, POMK, BOLA1, LTF, POLE, MRPS16, SELENOT, CASP8AP2, EIF4H, MAPK13, ARHGAP15, ISOC1, FZD7, TMEM11, PUM3, CCDC91, LANCL2,
DDX54, RIOK2, UBXN8, TEX30, DDX11, CDC25C, RPP25, NGRN, APOBEC3A_B, GALE, MORC3, PTGES3, PTBP1, GEMIN2, NDUFB2, TAF5, CHAF1A, VRK2, SLC35F2, PFAS, ARHGAP11A, DDX56, PMF1-BGLAP, TLK2, ANP32B,
CYREN, ECHDC1, SLC25A2, SNX5, ITGB3BP, NUP37, KAT7, HSPA8, POLR3K, AIMP2, PTS, HSPE1, HOXB7, ENTPD6, DSCC1, CUTC, MSMO1, ABCE1, ANAPC1, MTHFD1, NCAPD2, CNTRL, QTRT2, CDC7, POP7,
TUBGCP3, MIS12, GGH, PAK1IP1, PRRG4, MRPL46, WDR12, MTPAP, SMPD4, TFDP1, TEAD4, DNTTIP2, MSH2, NSDHL, RFC5, PUS7, DEK, MTIF2, RBM28, TTC31, P2RX5, TIMM13, NCAPD3, SPRY2, NDC1,
PARP1, LUC7L2, POLR1G, BCS1L, S100A2, CETN3, REV1, ALG5, LOC128966597, TRA2B, GALP, RAD51, POLR2D, U2SURP, SRSF7, KCTD9, CTCF, BAZ1A, LOC128125814, PUS1, DUS1L, RPA3, RBM34, DCTD, PA2G4,
SRSF3, LIPT1, IARS1, CENPS-CORT, PDCD5, PSMB6, CDCA4, KRT14, FANCC, MPHOSPH10, SAE1, DUT, DHX30, CEBPG, CDC25B, CBLL1, NUDT1, SNRPF, KAT5, SLC1A3, NSMAF, ASXL2, TSEN2, AHSA1, RIOX1,
GRPEL1, SRMS, COX10, EIF4E, DDX39A, UXT, VCPKMT, PCLAF, AEN, PPRC1, BRCC3, NXT1, UBE2S, ARHGAP19, SLIRP, S100A8, PSMA3, HMGN1, SYNE2, POLA1, ARFGAP2, CD58, DNAJC5, CCT5, RBM14-RBM4,
HNRNPAB, TAF1A, PTCD3, SLC4A1AP, GTPBP8, MRPL17, DDX23, ELP5, ABT1, CYP20A1, SLBP, PSMD8, KPNA2, PLP2, NIP7, TNIP2, AHCTF1, TLK1, ERAL1, ENOSF1, CIRBP, SNRPA, INTS14, KDM5D, UMPS,
FKBP11, IFRD2, TARBP2, PSMD5, SESN1, FASTKD3, MRTO4, CDK4, CDC23, RBL1, NNT, TP53RK, PPP1R8, NOLC1, PNO1, SDHAF3, SFMBT1, TFAM, ZNF106, HNRNPM, SOAT2, MSN, MRM3, HSP90AA1, NIT2,
LSM7, PTER, CHI3L1, XPO1, TMEM33, CLPB, SRSF2, TIMM23, MGA, KNTC1, GTPBP6, RABEPK, LDHD, DDX18, S100A7, SPTLC1, FOSL1, PTMA, ACYP1, URGCP, RAN, METTL1, PARVB, OPA3, EVI2B,
NDUFS3, RPP30, PRPF3, FAF1, POLR1A, MSTO1, SIGMAR1, DCAF17, PAIP1, PTPRZ1, GPHRA, SF3A3, COQ6, MTO1, MOCS2, RNPS1, RPL36AL, POLR2I, SNRPG, TOPBP1, YRDC, AK6, RCC1, TPK1, TFB2M,
POLD1, NOL9, SRPRB, HELLS, AIFM1, THOP1, XPO4, GDF15, ING3, GPN1, RPAP3, RBM48, BDH1, NDUFAB1, KIF20B, EBNA1BP2, GUF1, CCT7, RMI1, PLOD3, PSMB10, FOXE1, PGM1, PILRB, SNRPE,
NME4, CSE1L, ZMYND11, WDR18, NUP107, TOMM20, TMEM176A, DAZAP1, PTPN3, SEPHS1, ACTA2, ATP5PF, SMC5, RRN3, RSRC2, FAM20B, PCBP1, MED28, VDAC3, GPHN, NFU1, MPHOSPH9, RCC1L, NAE1, STAT5B,
TFCP2, AVEN, RRP15, DPH2, RNASE7, INTS12, UBA2, NEK3, PRKRA, ALG3, MDN1, GCFC2, ARMCX5, PSMC2, LAMP5, PNN, GOLT1B, YJU2, SMAGP, SPRR1A, HEATR1, ATP5MC1, MMADHC, ZNF692, CEP192,
MRPL9, BARD1, SLC39A4, COX6C, EIF3J, MRPL42, PSIP1, AFG3L2, HNRNPA2B1, SMYD5, HNRNPA3, FAM174C, MYO19, UNG, ENOPH1, DCLRE1A, SYNCRIP, SSBP1, AP3M2, SRBD1, IDI1, SLF2, HERC5, BMAL2, CCT4,
GEMIN6, EIF2AK2, SLCO1B3, ALG6, RGS4, MRPS30, SREK1, WBP11, NUP62CL, GALNT12, MRPL19, FAM50B, CKAP5, SENP6, SSB, RABGGTA, KRT6A, CYP51A1, SFXN1, RXYLT1, ORC3, MCUR1, UTP25, HNRNPD, PSMD14,
POMZP3, NOP14, SMN2, SNRPD2, INTS7, POLR2K, FMR1, NIF3L1, CTPS1, COL3A1, BCLAF1, SETD6, NDUFA1, SORBS3, COPS3, SNX10, SCCPDH, PER3, CHST10, SNW1, DBR1, CEP76, DCPS, PHF11, STAG2,
MED24, IL13RA1, RPS27L, CCDC15, LSM2, CHODL, DROSHA, SRRM1, HOXA10-HOXA9, MRM2, COL5A2, SMC6, RTRAF, NUP160, ZNF107, KRT13, UQCRFS1, NUP62, BTG3, AFG2B, HDHD3, RBM23, MRPL44, GABPA, ZNF146,
MED21, SYK, TAX1BP3, UBE2V2, RAD54B, DDX3Y, ASPSCR1, RAD51C, NELFB, DDRGK1, CAND1, PPFIBP2, IPO7, DNAJA3, NUP42, HEATR3, CDK5RAP2, GOSR1, PPIG, LRP8, EMC8, ODR4, COQ2, TRIM28, TRAF3,
ZNF551, ASDURF, SUPT16H, SF3A2, CENPX, CEP15, AP1AR, PSMA4, MDC1, LSG1, UCK2, PRMT3, ANKRD49, SEH1L, FAM111A, RPAIN, MPHOSPH6, HOXA7, MAT2B, SPRR1B, AKAP1, CCNC, SLC3A2, CUL1, HIRIP3,
TSR1, TRAF1, HEMK2, MANEA, CNDP2, PUS7L, NUP43, MUC4, TYMS, MRPL23, THEM6, SNRNP40, PAICS, TIMM17A, EIF1AY, YWHAH, MRPS17, OXA1L, SARS2, POLR3D, NDUFC1, HDDC2, HOXA1, CDK5R1, KMT5A,
PPP3CC, IDH3G, NFYB, AKAP8, HAUS4, NSUN3, NDUFS7, NFKB1, UBAP2, FN3KRP, PSMB8, HNRNPH3, MSH6, NR1D2, TUBGCP5, NOAZFP, SPPL2A, GGNBP2, NDUFAF1, CCNJ, GPR65, METTL18, IKBKG, RNF38, PDCL3,
ANKRD17, FCF1, PALB2, WDR83OS, CDKN2C, LSM12, NOP56, RBM25, ATP5MC3, CBX5, TOE1, STRADA, ABITRAM, SNRPC, PCNT, CNOT9, CCNE1, SDAD1, CRTC3, DARS1, CD81, TTC27, PREB, ENDOG, ESPL1,
ARHGDIB, PSMC4, SUMF2, BCAP29, SSR4, POLD3, HMGB3, SET, PALS1, LYSET, DCP2, SLC35B1, UQCR10, TRIP6, EPCAM, SLC2A4RG, CCT8, CCL19, ATP13A3, EEF1E1, NUCKS1, RBM6, MBIP, DERL2, GTF2A2,
HACD1, ALG9, PSMC6, SERPINH1, SMYD2, REPIN1, SETD1B, LETM1, TMEM176B, CRLF3, STAP2, BCAS2, ZC3H14, NPM3, DLAT, RCHY1, COMMD10, MRPL4, ESRP1
